Topotecan (hydrochloride)_SW480
Homo sapiens, Harmonizome dataset Tahoe Therapeutics Tahoe 100M Perturbation Atlas

Topotecan (hydrochloride) perturbation in SW480 cell line (Tahoe Therapeutics)

Set type: drug perturbation
Association: gene-drug perturbation associations by differential expression of gene following drug perturbation
Measurement: gene expression by RNA-seq

Increased expression (100):
HSP90AB1, PDGFA, HSP90AA1, PTMA, ANLN, ESYT2, GBE1, KRT8, KRT18, AKAP12, ITGA6, P4HA1, PPFIBP1, UBA6, TOP2A, SET, ZNF292, DDIT4, SETD5, HNRNPU, MACF1, OGA, TMSB4X, ETNK1, KMT2E,
MYH9, SDK1, KMT2C, HNRNPA1, EEF2, FLNB, ABHD2, SNX9, HELZ, NUCKS1, NUP58, THOC2, NAV2, RBP1, KIZ, ERRFI1, CEP95, ASAP2, FNIP1, EIF4A2, PLEC, SLC2A3, BIRC6, INSIG2, AFDN,
NPM1, RICTOR, EIF4B, BHLHE40, FHIP1A, SPAG9, PABPC1, DNAJC5, ARHGEF12, MSN, MKI67, CKAP5, HNRNPA3, CENPF, NDRG1, ARID4B, PDE8A, GOLGA4, HNRNPM, PCBP2, HSD17B12, NOP56, ZMYM2, CTNNA1, PGK1,
DSCAM, LUC7L3, TPX2, ZFC3H1, ZFP36L1, ASPH, ADAM17, MGAT5, YEATS2, CD46, RAB6A, ARGLU1, ARHGAP12, USP34, TPT1, PRRC2C, RBM5, TMEM41B, MARK3, SBF2, FXR1, KDM6A, SLC2A1, ZNF148, SRRM2

Decreased expression (100):
GAPDH, NKD1, SYT1, RPLP1, RPS6, EGR1, SNTB1, MT2A, TNS3, SLC38A2, RPLP2, TMSB10, MAML2, RPS19, ITPR2, CDK6, ROBO2, LOC102724023, INTS6, LOC112694756, ZBTB20, RPS3, CDH13, RPS13, HSPA5,
SLC38A1, PHLDA1, MAN1A1, RPL32, RPL31, PDE4D, GRIK5, GMDS, RPS23, LMO7, SOX4, RPL12, TGFBR2, RPL28, ADGRL2, DST, VCL, RPS29, WWOX, MYCBP2, MTAP, RAD51B, SLC12A2, IMMP2L, SEMA3A,
HLCS, WNK1, SMYD3, PTPN14, SPATA13, RPS16, RPL35A, TAS2R14, RPL36, EHBP1, RPS24, YAP1, BCAS3, DNAH14, BMP5, FARP1, PCDH9, SERINC5, MYO1E, RPL7, NPAS2, ENO1, NCEH1, IARS1, RPL27A,
FOXP1, RACK1, MYC, GCLC, TMEM123, RPL34, EMP1, BCL2L1, SKAP1, GPHN, ZSWIM6, RPS2, GNB1, CRK, RPS27, ETV6, EXOC4, RPL38, HS3ST5, FRAS1, ARL15, BICD1, RPLP0, TMEM163, PKP4
